# APOBEC2

Organism: Homo sapiens
Source: Harmonizome dataset CM4AI KOLF21J CRISPRi Gene Perturbation Atlas
Set type: gene perturbation
Association: gene-gene perturbation associations by differential expression of gene A following perturbation of gene B
Measurement: gene expression by RNA-seq

apolipoprotein B mRNA editing enzyme, catalytic polypeptide-like 2.  (NCBI Entrez Gene Database, 10930)

Increased expression (246):
RHOJ, APOBEC3H, TIGD3, BARX2, CFAP43, RAB40B, FCGR2A, SLC6A3, PTGDS, COL20A1, ITPKA, UNC13C, FOXR1, TPH1, GUCY2D, PADI4, GRIN2C, PNLIPRP3, ELFN2, SHE, CXorf58, NPAP1, C11orf87, TUBB8, PNMA8C,
SPAAR, OSR2, SLC25A45, CASP4, MUCL3, H3C3, NXPE4, OR2B6, SLC35G6, CELA3B, PDIA2, SPINK4, DUXA, WDR87, TRPV6, ARSI, TSHZ1, CPLX1, C2orf78, SLC22A7, KCNJ1, TECTB, RNASE9, PODN, FAM90A11,
B3GNT6, HBZ, IRF2-DT, KIF1C-AS1, PARP10, CPB1, CLEC5A, ACVRL1, MAGED4, SPEM2, OR9H1, CFAP107, GBP6, HTR3C, SLC22A8, TINAG, ABCB11, IL7R, STARD6, SELP, SAMD11, ZNF705D, MYL10, ROPN1B, TAS2R60,
OTOF, SPI1, TMPRSS7, MYEOV, GC, C10orf53, IL1R1, MYOCOS, C6orf118, CAPN14, LIPC, FPR1, RAET1E, WEE2, NTRK1, SRL, XPNPEP2, PPDPFL, VSX2, PRR18, CCDC198, SLC9A3, ZNF575, CATSPER3, FCER2,
OR51B5, GARIN4, TMPRSS11F, AOC3, KCNA6, C18orf63, EXTL1, C11orf91, RESP18, RETNLB, CTAGE9, NANOGNB, RNASE11, GAL3ST2, B4GALNT2, PLGLB2, C9orf50, CRYBB2, NTSR2, PRND, ZMYND15, CMTM5, CMTM2, VAX2, CALHM3,
HAVCR1, LGALS12, TYR, ERVV-1, POU4F1, WNT2, FKBP1C, SLC17A3, GOLGA8T, CFB, BCL2L15, PIP, NIPAL4, SLC11A1, PSKH2, MAB21L1, PRR23A, MS4A8, CWH43, HLA-DQA2, GLB1L3, CRTAM, POTEI, MAGEA12, SLX1A,
IL10RA, TMEM45B, GHRH, NLRP5, TGM7, TGM5, NLRP6, TEX36, CHRDL2, HTR4, ANPEP, ISLR2, NPAS4, AREG, FAM180A, ARGFX, STOML3, OR14A16, SULT1C3, POLR3F, C22orf23, DCST1, MAP2K1, NDUFS3, PSMB7,
SLC27A2, ZNF350, SLC11A2, NR1I2, DCAF17, CAMKMT, TNPO2, TMEM198, TRIP11, TMEM107, TOX4, MMADHC, TCAF1, FGD6, PLAAT4, PRCD, YY2, LBHD1, C1orf54, UVRAG, CEACAM21, PPP1R3A, PSORS1C2, CCHCR1, DGKA,
SMN2, ARIH2, RCC1L, NODAL, RAB3A, WDR13, LYRM7, CDH18, DUSP22, APH1B, ITPR1, SRP72, NACC2, GMPR, EIF2B3, PAK2, LHX1, CHPF2, SYNJ1, RPL35A, HINT1, FAT3, PLEKHA5, INSIG2, IGLON5,
SCN2A, TUBB4B, C9orf72, SOCS7, HILPDA, RWDD2B, PLEKHA7, RNF220, TMEM130, POLL, ABR, HECTD3, PLK3, MRPL21, MIPEP, MTBP, MRPL13, TALDO1, SH2D3C, ARL14EP, SUPT16H

Decreased expression (126):
FAM221B CTF1 ACOX2 SMIM31 SERPINE3 FLI1 C3orf49 BIN2 TMEM213 BCAS1 RERGL FADS6 LOC390937 LOC114841035 MICU3 EBI3 SLC6A1 TRPV5 DUSP19 DCAF4L1 C8orf74 SPDYE11 OXT NANOS3 MYO16
CSNK2A3 ABCA4 FNDC1 HHEX IL19 TEKT2 ANKS4B TMEM255A TSPAN19 LTV1 HLA-DOB HTR3E RRH CHST15 ERGIC1 RTL9 AGT OR2A14 TIMD4 SLC13A5 NOX3 CAGE1 LRRC58 CALML4 ABCC5
AMACR BCL7C GNAQ TCEAL3 MIEF2 PRKG1 N4BP1 SIRT1 ZKSCAN7 CAPN7 PARP2 BEX1 FAM168B ANXA7 TNFRSF18 ATG9B TBCE CFAP90 FGF4 PPP1R36 ZBTB37 MLF2 NEMP2 PEX5 SAPCD2
KCNQ1 PARG ZNF277 ZNF35 PRDM15 TSC22D3 SELENOK GPX1 RBP2 SLC22A1 SPTAN1 ARSA PGAM2 EXOC3L2 OSBPL3 TSPO SAV1 PVALEF ECE2 ZSCAN22 C9orf43 ANP32B DNAJC6 SMAD7 SIRT7
PRR14L NAA15 G3BP2 TGFBRAP1 ADRA2B CFAP57 RAB3B RND3 MED9 ZNF506 CSGALNACT2 TMEM33 UBAC1 SLC12A8 PHIP DCP2 CHCHD1 CWC27 FTSJ1 NADK COPS4 GFM1 NUCKS1 ADAMTS3 ZNF138
NUDT6
